Silenced gene: BET1
Species: Homo sapiens
Database: CM4AI KOLF21J CRISPRi Gene Perturbation Atlas, Harmonizome

Up-regulated genes (264):
A1CF, AAMP, ABLIM3, ABTB1, ACKR1, ACSL1, ADAMTS15, ADH1B, ADPRHL1, AGO3, AHNAK2, AK9, AKR7L, ANGPTL8, APOBEC3G, APOBEC4, AQP4, AQP8, ARL17A, ASB16, ASB9, ATP13A4, ATP2A1, AZIN2, B3GALT4,
BFSP2, BICRAL, C20orf204, C8G, CA9, CAPN9, CARNS1, CASP8AP2, CCDC121, CCDC200, CCR10, CCR9, CDH17, CDH26, CDH6, CERS3, CFAP126, CFAP141, CFAP54, CHM, CHRNA10, CIMIP5, CLCF1, CLDN16, CLVS2,
CNTD1, CRYGN, CSTL1, CTAGE9, CXCL14, CXCR2, CYP2R1, DCAF17, DCST2, DENND1C, DERL2, DGCR6, DIO1, DNAAF8, DNAH10, DNTTIP2, DRC12, DSG1, DUOX2, DUSP2, EBF4, EDAR, EFCAB12, EGFR, EHHADH,
ELMO1, EVPL, F2RL2, FAIM2, FAM151A, FAM209A, FAM209B, FBXO43, FLI1, FLT3LG, GAB2, GARIN1B, GATA6, GDF9, GIPC3, GLOD5, GLRA1, GMFG, GOLGA6L2, GPR12, GPR162, GPR21, HAS1, HBA1, HLA-DMB,
HLA-DQA1, HORMAD2, HRH4, HSDL1, HTR4, ICE1, IFT70B, IL15RA, IL4I1, ING3, INHBC, IRAK1BP1, JUND, KLK13, KLRB1, LAMP5, LCN10, LCT, LDHAL6A, LINC02798, LPA, LRP12, LRP2, LRRC15, LRRC36,
LRRC52, LTB, LVRN, LY6E, LY96, MEI1, MEIS1, MESP1, MOS, MROH6, MST1, MUC19, MYH13, NAPSA, NAT14, NCKAP1, NFKBIL1, NOBOX, NOTCH4, NOX1, NPAP1, NR4A3, NTN5, OAT, OC90,
ODAD4, ODF1, OR10A2, OR2A5, OR2AG2, OR3A2, OR52E5, OR6B1, OR7D2, OSGEP, OSR1, P2RX7, PADI3, PARP10, PARVG, PCDH20, PCDHB10, PCDHGA9, PCP4L1, PDCD1, PDCD1LG2, PGLYRP1, PHF24, PKD2L1, PLA2G10,
PLET1, PLGLB2, POU2AF1, PRG4, PROKR2, PRPH2, PRR5L, PRRG2, PTCRA, RAB36, RAB40AL, RASGRF1, RBM15B, RBPJL, RERG, RFPL2, RGPD1, RIT1, RNASE6, ROPN1, ROPN1B, RPL28, RSRC2, RUFY4, SAP25,
SAXO4, SCRT1, SCT, SERPIND1, SFTPD, SHISA5, SHISAL1, SLC10A4, SLC26A8, SLC35H1, SLC38A3, SLC5A9, SLC9C2, SMDT1, SOX1, SP110, SPINK5, SPINT4, SPMIP2, SSB, STPG3, STYXL2, SYNGR2, SYPL1, TAF7L,
TAS2R30, TBX20, TDRD1, TEKT3, TENT5D, TFEB, THAP11, THSD8, TIMP3, TLCD2, TLR2, TMEM238L, TMEM272, TMPRSS9, TNFRSF11B, TNFSF13, TNNI3K, TOMM20L, TP53INP2, TRAPPC14, TSHZ1, TSSK4, TTBK1, TTC22, TTLL12,
U2AF1, UBE2C, UPK3BL2, UQCRHL, USP18, WASHC2C, WDR88, WFDC10A, ZC3H11A, ZDHHC7, ZNF230, ZNF57, ZNF610, ZNF671
